Calcium Level Underlines Inducible GSE90718 4
Homo sapiens, Enrichr library RNAseq Automatic GEO Signatures Human

Study: GSE90718
Set type: genes differentially expressed between conditions of a GEO RNA-seq study

Up-regulated or higher (250):
CREB5 EGR4 TRIB1 SLC2A3 SH2D2A SDCBP SLA CRTAM CHST2 DNAJB11 IFRD1 JARID2 TNFRSF4 BHLHE40 TRAF4 PTPRE PHF6 BAIAP2 NAB2 ATP2B1 HLA-E MAP3K8 SPATA13 ATP9A ZFP36L1
TNFSF9 RGS16 ITK CH17-472G23.4 NDFIP1 NAMPT TAPBPL SPRY1 EEF1A2 HLA-A COL6A2 ATP2C1 OTUD4 IL27RA KCNK5 CLDND1 ADAM17 NCOA2 PHLDB1 VGF CAMK2D BICDL1 MYO1C IL4R DUSP2
PLAU ATP1B1 PALD1 PDGFA PEAK1 GPR3 PELI1 FBXO34 HAPSTR1 JUNB SIAH2 GATA3 HCAR1 ENC1 GFOD1 ZC3H12A PKM SESN2 RILPL2 HSP90B1 ARC IFNGR2 PGBD5 DNAJB5 MFSD6
CXCR3 COL27A1 HOMER1 VASP DUSP8 NFATC1 GEM FAM107B HIVEP3 PLK3 CD69 ZNFX1 LAX1 MYADM PRNP ZSWIM6 IL23A KCNK1 ZNF827 STARD4 SEMA7A SERPINE1 TESK1 PPP1R15A JUND
ASNS ETV5 PHACTR2 SGK1 MAPRE2 PKIA TAPBP DDX3X NFE2L2 BACH2 LRRC8C NFKBIA FYN NINJ1 EFHD2 PPP1R16B KIF1B DUSP5 SDC4 EVI2A NR4A1 SMOX MMP10 CD82 IER3
ATXN1 BCL2L1 SH2B3 TAGAP LTA ANKRD10 CFLAR PDCD1 DDX3Y F3 HSPA5 TNS3 TNFRSF10B JAK2 VMP1 TBL1X NR4A2 RNF19A TRAF1 PDE4DIP SIPA1L1 BIRC3 BLTP3B TRAV8-4 PTGER4
EDEM1 ATP6V1B2 C11orf96 PFKP NFKB2 CRY1 GABPB1 NAB1 PRDM8 BTG1 RGS2 GNG4 PPP2R2D NR4A3 ARHGEF3 KDM6B TRAF3 RUNX3 PGGHG SMS LBH IL21R SPRY4 HERPUD1 ANKRD28
BACH1 DENND5A BTG2 BCL2L11 SLC7A5 JUN CCND1 HLA-B PPP3CA NPDC1 ZYX CCDC71L NFKBID RASSF2 NEU1 EIF1 PTPN7 MFSD2A COL6A1 PPAN RGCC MAP2K3 EGR1 EGR2 ARHGAP31
WARS1 SLC7A1 SERPINB8 PIM3 KLF10 SLC7A11 SERTAD1 GADD45A REL TGFBR2 CSRNP1 CPEB4 CDKN1A XBP1 PPP1R15B LYST CEMIP2 MCL1 TRAC USP12 ECE1 TNF ELL2 GCNA GLIPR1
NBPF14 ARAP2 OSBPL3 ENPP1 N4BP3 OGT HIVEP2 FOSL2 LRRC8B PIM1 NFKB1 EIF2AK3 ACTR1B BTBD19 POU2AF1 VAMP1 EGR3 LTB MAPK6 ASAP1 CD83 RELB MTHFD2 PHLDA1 TNFAIP3

Down-regulated or lower (250):
ABCB10, ACAD8, ACAP1, ACSF3, ACSS1, ADCY7, AFF1, AKNA, ALDH1B1, ARHGAP23, ARHGAP30, ARHGAP45, ARHGEF11, ARHGEF39, ARID3A, ARID5B, ARL4C, ARPP21, ASB13, ASIC1, ATP2A3, ATP2B4, ATP8A2, B4GAT1, BAHCC1,
BCL11B, BCL7A, BCR, BDH1, BIRC5, BUB1, BUB1B, C16orf54, CACNA1H, CAMK2G, CBX2, CCDC88C, CD1D, CDC20, CDCA7, CDCA8, CDKN2C, CELSR3, CHRNA3, CHST12, CIAO3, CMPK2, CSK, CXCR4, CYTH1,
DDIT4, DHCR24, DHRS13, DTX1, DYNC1H1, E2F2, EEF2K, ENDOD1, ENTR1, ETV6, FAM117B, FAM53B, FAM78A, FAT1, FLI1, FOXM1, GAS2L1, GFRA1, GIMAP1, GIMAP6, GIMAP7, GLB1L3, GNAQ, GRAP2, GRK2,
GRK6, GTSE1, HES1, HIRA, HUNK, ID3, IL9R, INPP4A, IRS1, ITGAL, KCNH2, KCTD11, KCTD12, KDM2B, KIF18B, KIF20A, KLF13, KLF2, KLHL21, LAIR1, LARP1, LDB1, LDLRAP1, LEF1, LIMS2,
LPCAT1, LRFN1, LRRC20, LRRC45, MAP1A, MFHAS1, MGAT1, MGAT4A, MOB3A, MT-ND5, MT-ND6, MUM1, MVB12B, MXD3, MYB, MYO18A, MYO7B, MZB1, NBEAL2, NDST3, NEIL3, NEURL1B, NFATC3, NHERF1, NKX3-1,
NLRC3, NOTCH3, NREP, NRROS, NSD1, P2RX5, P2RY8, PALM2AKAP2, PARP10, PATZ1, PCYT2, PDE3B, PEX5, PHF23, PI16, PIF1, PIK3R3, PIMREG, PIP4K2B, PLCG1, PLCL2, PLCXD1, PLEKHF1, PLEKHO1, PLK1,
PMEPA1, PML, PODXL, POLR1G, POMT1, POU3F2, PPARGC1B, PPM1H, PRKAB1, PRKCQ, PRR12, PSRC1, PVRIG, PXDN, RAG1, RAP1GAP2, RASGRP2, RASSF5, RCSD1, RGPD1, RHOU, RNF144A, RNF145, RNF166, RNF44,
RORB, RRP1B, RTL6, RTN4RL1, RUBCNL, RUNX1, SAC3D1, SALL2, SASH3, SBK1, SCD, SEC31B, SELPLG, SEPTIN3, SERINC5, SETD1B, SH3TC1, SIX6, SLC25A29, SLC2A1, SLC40A1, SLIT1, SMIM3, SOX12, SPTBN1,
SPTBN2, SRSF8, STMN3, SULT1A1, SYK, TACC3, TAL1, TBC1D10C, TENT5C, TERT, TFAP4, TFDP2, THEM6, THEMIS, THY1, TJP2, TK2, TLE1, TLE3, TMC8, TMEM63A, TNRC6C, TRAF3IP3, TRAM2, TRERF1,
TRIB2, TRIM25, TRIM65, TRIM8, TSPAN14, TTYH2, TXNIP, UBE2G1, UBE2O, UBL4A, UBTF, UCK2, USP20, VANGL1, VPS26B, ZBED4, ZFP36L2, ZFYVE21, ZMYM3, ZNF395, ZNF521, ZNF618, ZNF652, ZNF689, ZNRF1
